Gene list: tanespimycin-1226
Species: Homo sapiens
Database: Harmonizome dataset CMAP Signatures of Differentially Expressed Genes for Small Molecules
Set type: small molecule perturbation
Association: gene-small molecule associations by differential expression of gene following small molecule perturbation
Measurement: gene expression by microarray

Increased expression (100):
ABI3BP ABL2 ADAM22 AHSA1 ALDH7A1 ARHGAP44 B9D1 BAG3 C1orf54 CBFA2T2 CCN2 CHORDC1 COL4A6 CPEB1 CUL5 DHRS9 DIDO1 DIO2 DMBT1 DNAJA1 DNAJB1 DNAJB4 DUSP1 EIF2S2 ESR1
FBLN1 GABARAPL1 GAL3ST4 GAS7 GIT2 HERPUD1 HMOX1 HSD17B2 HSP90B1 HSPA1A HSPA4 HSPA4L HSPA5 HSPA6 HSPB1 HSPB8 HSPH1 IFT27 IL7R INO80B INPP4A ITIH2 KCNG1 KIF1A KLHL36
KRT6A LRRK1 LY6G6C MANF MUC5B NACA NCAPH2 NFATC3 NFYA NPHS2 NR4A2 NUP214 OASL OGA PDIA4 PDZD2 PGAP1 PIK3IP1 PPP1R3C PRAMEF11 PSD4 RABL6 RAD52 RAPGEF5 RGS10
RHAG RPL10 RPL23 RTEL1 SAT1 SEC63 SEMA3B SERHL2 SERPINA1 SERPINH1 SGSH SLC5A2 STIP1 TM4SF1 TMEM50B TRA2A TUT1 UNKL ZC3HAV1 ZFP64 ZNF408 ZNF442 ZNF747 ZNF778 ZSCAN26

Decreased expression (98):
ABTB2 ANAPC2 ARHGEF16 ARHGEF28 BDH1 BLM C11orf68 C1orf56 CABYR CDCA4 CDKN1A CENPT CFAP44 CHPF CLCN2 CLCN5 CNIH3 CSTF3 CUEDC1 CYP1A1 DAPP1 DSN1 DTL E2F8 EDC3
EDC4 EFNA3 EPPK1 ERF ERN2 ESRP2 FADS2 FBXL7 FJX1 FSD1 GABBR1 H1-3 H2AC17 HDAC3 IMPDH1 JUNB KCNMB4 KIFC1 KRT15 LONRF3 MAP3K14 MAPK3 MCM10 MCOLN1 MICALL2
MOXD1 MPP3 MXD3 NACC2 NDRG1 ORC1 OVGP1 PAQR4 PARP16 PCF11 PCYT2 POMT2 PPARG PPRC1 PRR15L PSKH1 PYCR3 RASSF8 RBM14 RBM15 RFNG RPL13P5 SETBP1 SLC26A6 SLC38A12
SNPH SOWAHC SPATA2L SPOUT1 SREK1IP1 STAG3L1 STIM1 TBX19 TEAD3 TEDC2 TICAM1 TLCD3A TMEM156 TRIM21 TUBB2B TUFT1 TXNL4B ULK1 URM1 USP6 WASF1 ZDHHC14 ZNF143
